BRD-A21584801_brivanib_BT20_24_h_10_um
Homo sapiens, Harmonizome dataset LINCS L1000 CMAP Signatures of Differentially Expressed Genes for Small Molecules

Set type: small molecule perturbation
Association: gene-small molecule associations by differential expression of gene following small molecule perturbation
Measurement: gene expression by L1000 assay

Increased expression (36):
- 1060P11.3
- ABCA1 (ATP binding cassette subfamily A member 1)
- ALCAM (activated leukocyte cell adhesion molecule)
- BCL2 (BCL2 apoptosis regulator)
- BEX1 (brain expressed X-linked 1)
- CACNA2D2 (calcium voltage-gated channel auxiliary subunit alpha2delta 2)
- CHGB (chromogranin B)
- CST1 (cystatin SN)
- CTSE (cathepsin E)
- CXCL14 (C-X-C motif chemokine ligand 14)
- DHCR24 (24-dehydrocholesterol reductase)
- ELP1 (elongator acetyltransferase complex subunit 1)
- GREM1 (gremlin 1, DAN family BMP antagonist)
- HLA-DQA1 (major histocompatibility complex, class II, DQ alpha 1)
- ID1 (inhibitor of DNA binding 1)
- IFRD2 (interferon related developmental regulator 2)
- KLF5 (KLF transcription factor 5)
- MICAL2 (microtubule associated monooxygenase, calponin and LIM domain containing 2)
- NEFL (neurofilament light chain)
- PGC (progastricsin)
- PLXNA2 (plexin A2)
- PNMA2 (PNMA family member 2)
- PRDX2 (peroxiredoxin 2)
- PRUNE2 (prune homolog 2 with BCH domain)
- PSAT1 (phosphoserine aminotransferase 1)
- PTP4A1 (protein tyrosine phosphatase 4A1)
- RGS4 (regulator of G protein signaling 4)
- SCG2 (secretogranin II)
- SCG5 (secretogranin V)
- SDC4 (syndecan 4)
- SERPINA1 (serpin family A member 1)
- SLC7A11 (solute carrier family 7 member 11)
- SNAP25 (synaptosome associated protein 25)
- THBS1 (thrombospondin 1)
- TLR4 (toll like receptor 4)
- TSPAN3 (tetraspanin 3)

Decreased expression (39):
SCGB1D2, NOTCH3, FABP7, SFRP4, FAS, IGFBP5, KLK11, SRPX, GATM, MKNK1, SCGB2A2, CPS1, EFHD1, PLAAT4, GRB14, RGS10, DHRS2, RGCC, ELF5, PIP, MAN1A1, KRT14, PFKP, SFRP1, SORL1,
ACTA2, CDH1, LXN, CXCL8, MCAM, PRKCD, VTCN1, PFN2, TBX2, CLDN3, TPD52L1, CRYAB, NDRG2, BLNK
